# Nevirapine-200 mg/kg in Saline-Rat-Heart-5d

Organism: Rattus norvegicus
Source: Enrichr library DrugMatrix
Set type: genes differentially expressed in rat or human cells and tissues after a compound
Resource: https://ntp.niehs.nih.gov/drugmatrix/

Up-regulated or higher (319):
Sparcl1, Ibsp, Stat3, Map2k1, Fam174a, Hmga2, Cdc42, Rpl39, Tsc22d1, Rheb, Npm1, Rgs5, P4hb, Ivd, Sod2, Lum, Ciapin1, Pde4dip, Clk4, Gmpr, Cdc50a, Jade1, Wdr13, Akr1c14, Gpbp1,
Nrbp2, Bckdhb, Cpt1b, Ccl2, Atp5mc1, Abcc1, Cisd1, Cryab, Apoo, Lypla2, Zeb1, Plpp3, Atp6v1c1, Rbm10, Fhl1, Pfkm, Csrp3, Pgk1, Nlgn2, Atp5f1d, Hspb8, Aldh3a2, Gnpat, Dlat, Pola2,
Sh2b1, Mapk6, Ccn3, Adam10, Smim7, Cox8b, Cd36, Acsl1, Ppif, Tmed2, Anp32e, Mfn2, Eif4ebp1, Hspa5, Sub1, Rack1, Pklr, Ramp2, Emc10, Sptbn1, Flna, Rxrg, Pitpnb, Snw1, Ltbp4,
Lmcd1, Cycs, Ap2m1, Slc16a1, Nedd4, Srsf5, Bckdk, Tpm4, Rraga, Pebp1, Ak3, Lrrfip1, Copz1, Tspan3, Usp28, Copb2, Ap1s2, Bri3, Ca3, Mmp14, Fam76a, Nsa2, Ttn, Stradb, Gpc1,
Calm3, Rab28, Bmpr1a, Aifm1, Pecam1, Acaa2, Sesn1, Sparc, Gyg1, Gdi2, Hspb6, Casq2, Ccdc47, Itgb1, LOC685548, Pmpca, Bpnt1, Hmgn3, Ybx3, Psma5, Pole4, Acads, Slc2a4, Herpud1, Slain2,
Tnni3k, Dnaja2, Rab5a, Vdac3, Atp5mc2, Kat2b, Ybx1, Fzd5, Bag3, Acadm, Psmc1, Dcn, Nexn, Trappc5, Zbtb7a, Slc12a7, Gja1, Coq9, Arf4, Timm23, Echs1, Tmem14c, Fyttd1, Adam15, Ctnnal1,
Abi3bp, Polr2g, Hadh, Rab11a, Pgam1, Gda, Hmox1, Myh11, Mrfap1, Phldb1, Urod, Abcf1, Ldhal1, Ddx6, Akr1a1, Hmgn1, Ddc, Cacna2d1, Ahdc1, Bsg, Csrp1, Mfap5, Ddi2, Uso1, Plk2,
Rpl10a, Irf2bpl, Hipk1, Wsb2, Man2c1, Snx33, Mpc1, Cdk11bl1, Selenow, Col6a1, Obscn, Arf5, Cpne3, Htra1, Ube2z, Rpl10, Hsbp1, Ece1, Ackr3, Rrad, Cltc, Pdp1, Slc25a3, Smpd1, Ift43,
Atp5po, Use1, Psma1, Hnrnpf, Samm50, Hnrnpk, Ldb3, Ccdc80, Ppp2ca, Cnn3, Cpd, Tnfrsf12a, Myh9, S100a4, Nr1d2, Tfam, Sdhd, Fkbp1a, Ldha, Sdcbp, Col5a1, Pdia3, Anxa5, Scn7a, Tcp1,
Mybpc3, Acta1, Clu, LOC690109, Tpm2, Cavin1, Psmb3, Pfdn5, Cstb, Rbis, Cxxc5, Ptgis, Atp1b3, Arl6ip5, Prps1, Acox1, Ppp1cb, Txn1, Cox5a, Nek7, Jup, Selenof, Cavin3, Cnn1, Calm2,
Cx3cl1, Itm2c, Timm10, Zfp330, Hnrnpa1, Tagln, Postn, Gadd45a, Bzw1, Camk1, Anxa1, Cd48, Bhlhe41, Grpel1, Aoc3, Lmod2, Hprt1, Srsf11, Ythdf3, Tpt1, Ivns1abp, Bmpr2, Ppfibp1, Eif2s1, Snrpb,
Canx, Vdac2, Cd63, Got2, Eln, Actn2, Ckm, Ppp2r1b, Rps6, Nedd8, Snrpel1, Akr1b1, Fbxo9, Sec11a, Suclg1, Atp5pb, Sorbs2, Pdk1, Ube2b, Dstn, Col1a1, Mrps7, Nt5e, Phb2, Qki,
Spcs3, Cox7b, Smim14, Cdv3l1, Atp2b1, Smad5, Rps15, Rnpep, Slc25a4, Ppp1cc, Cox18, Psma4, Mgp, Dusp7, Clic4, Rhot1, Ndufa10l1, Ddx27, Rpsa

Down-regulated or lower (281):
Abra, Acadl, Acat1, Acot13, Acp6, Adora3, Adprhl1, Afg3l2, Auh, Akt2, Alas1, Aldh6a1, Araf, Arhgap21, Arid2, Arl2bp, Asic3, Atad1, Atf3, Atp5f1a, Atp5mc3, Atp5mf, Baat, Bach1, Banf1,
Bkgd, Bmal1, Btg2, C18h18orf32, C20h6orf136, C7h8orf82, Casq1, Cav1, Cavin2, Ccl5, Ccl6, Ccn2, Ccng1, Ccnt2, Cd74, Cdc45, Cdc5l, Chchd3, Chpt1, Chst10, Churc1, Cidea, Cisd3, Cmbl, Cmc1,
Coa5, Commd9, Cops9, Coq10a, Cox10, Cox17, Cox6a2, Crat, Cs, Cuta, Dab2ip, Depp1, Dmac1, Dmrt2, Dnajc15, Doc2g, Dpagt1, Dram2, Dsp, Dyrk2, Echdc2, Efr3a, Ehd2, Ehd4, Eif3h,
Ephx2, Etfb, Fabp4, Fam111a, Fam162a, Fmc1, Fos, Foxk2, Fxyd2, G0s2, Gclm, Ghdc, Glod5, Gnb1, Gpx3, Gtf2h5, Guk1, H2az2, Hao2, Hccs, Hcfc1r1, Hdip1, Hhatl, HIAT1, Hikeshi,
Hk1, Hltf, Hopx, Hrc, Hrg, Hspa8, Htra3, Id1, Idh3a, Idh3g, Ifrd1, Immt, Inpp5f, Irak1, Irf9, Isg20l1, Isyna1, Itgb1bp2, Kansl3, Kcna2, Kdelr1, Kgd4, Khk, Klf4, Kmt2b,
Kpna3, Lamb1, Lamp1, Lamtor2, Ldaf1, Ldhb, Lgals1, LOC100910973, LOC120102456, Luc7l2, Maf1, Mag, Manbal, Marchf6, Mcee, Med1, Mef2a, Micos10, Mif, Mlip, Mmp15, Mmp2, Mphosph8, Mrpl15, Mrpl30,
Mrpl4, Mrpl41, Mrpl42, Mrps16, Mrps18a, Mrps23, Mrps28, Mrps35, Mrps5, Mtss1, Myadm, Myl3, Ndufa3, Ndufb11, Ndufb5, Ndufb7, Ndufb8, Ndufs2, Ndufs6, Ndufs7, Ndufv2, Nfib, Nme2, Nr0b2, Nudt3,
Nudt4, Otud4, Oxa1l, Pabir1, Pacc1, Park7, Pcbp1, Pcca, Pck1, Pdlim3, Pdlim4, Pecr, Penk, Perp, Pgap6, Phospho1, Pkdcc, Plbd1, Plekhf1, Pmvk, Pnpla2, Pnrc1, Popdc2, Ppp1r14c, Ppp1r3c,
Prodh1, Prp2, Prph, Prr14, Psma6, Psmb4, Psmb7, Psmc2, Psmd4, Ptgr2, Ptp4a3, Ptpn11, Pxdn, Pxmp2, Rab3a, Rai14, Rapgef5, Rbm22, Retsat, RGD1561117, Rnase4, Rnps1, Rpl23, Rpl29, Rpl32,
Rpl35a, Rpl6, Rps10, Rps11, Rps17, Rps3a, Rps7-ps20, Rreb1, Rsrc2, RT1-Da, Rtl8a, S100a9, Schip1, Sdhb, Sert1, Sh3bgr, Slc30a9, Slc35f5, Slc4a1ap, Slpi, Smap2, Son, Sorbs1, Spink8, Srrm2,
St3gal6, Tacr1, Taf4, Tbca, Tcea3, Tcf4, Tfrc, Tle5, Tmem256, Tmem38a, Tmlhe, Tnks2, Tnni3, Tns1, Tob2, Top1, Tpm1, Trex1, Trim63, Ttc7b, Txlnb, Ucp2, Uqcc2, Uqcrc2, Uqcrh,
Vegfa, Vps51, Zc3h15-ps3, Zfand6, Zfp36, Zfp638
